Organism: Rattus norvegicus
Source: Enrichr library DrugMatrix
Set type: genes differentially expressed in rat or human cells and tissues after a compound
Resource: https://ntp.niehs.nih.gov/drugmatrix/

Up-regulated or higher (386):
Acox3, Acsl4, Acyp1, Adnp, Adora3, Aif1, Akr1a1, Akt1, Alox15, Als2cl, Amfr, Ankrd10, Ankrd13c, Anp32a, Anxa1, Ap3b1, Arf4, Arhgap45, Arhgdib, Arhgef18, Arl5c, Armc5, Arpc1b, Arrb2, Atp5f1a,
Atp5f1c, Atp6v0b, Atp6v1a, B3GNT1, Bach1, Bcap31, Blk, Bloc1s2, Bnip3l, Bpgm, Brk1, Bst1, Btf3, Btg2, C1qa, C1qbp, C1qc, C5h1orf210, Calm2, Calm3, Capg, Carhsp1, Ccnl1, Ccr1, Ccr5,
Cd37, Cd40, Cd47, Cd53, Cd74, Cdc50a, Cdca4, Cdip1, Cdipt, Cdk1, Cdr2, Cdv3l1, Ceacam1, Cenpt, Cep85, Cfl1, Chd3, Chmp5, Chst12, Cib1, Clec4a3, Clk3, Clta, Cnn2, Cnot8,
Cnp, Col10a1, Col1a1, Col9a2, Comp, Cops9, Copz1, Cotl1, Cox7a2l, Cox7b, Coxfa4l3, Cr1l, Csde1, Ctsz, Cxxc5, Cyp51, Cyrib, Ddx27, Ddx39a, Ddx54, Dhrs1, Dhx38, Dnase1l3, Dohh, Dstn,
Dusp11, Dusp7, Dyrk2, Ebf1, Ece1, Echdc2, Eef1b2, Efr3a, Eif3h, Eif4e, Emb, Erp29, Ewsr1, Exoc3l4, Faap24, Fam111a, Fam117a, Fam76a, Fam98c, Farsb, Fastkd2, Fbxo11, Fcgrt, Fcmr, Fcna,
Fcnb, Fem1b, Fgl2, Fmnl1, Fmnl3, Fnbp4, Fth1, Gbe1, Gch1, Git2, Glb1, Glod5, Glrx3, Glul, Gmfg, Gnb1, Gpnmb, Grn, Gss, Gsta2, Gtf2h5, Hapln1, Hif1a, Hmbs, Hmga2,
Hmgb1, Hmgb2, Hnrnpk, Hp, Hypk, Ibsp, Id2, Ifngr1, Ifngr2, Igfbp5, Ip6k1, Iqgap3, Irf7, Jagn1, Jak3, Jchain, Jmjd1c, Kcna2, Kcnn4, Kdelr2, Klf6, Klhl24, Kmt2b, Kmt2c, Krcc1,
Laptm5, Ldha, Lgals1, Lgals3, Lig4, Lilrb4, Limd2, Lmo4, LOC120102456, LOC366772, LOC685548, Lrba, Lrg1, Lsp1, Luc7l2, Lypla2, Lyz2, Macroh2a1, Memo1, Mgat3, Mgst1, Mkrn1, Mmp14, Mmp9, Mrps27,
Mrps5, Mthfd2, Mtpn, Mybl2, Ncaph2, Ncln, Ndufa3, Ndufa5, Ndufb7, Ndufv2, Nid2, Nme1, Nme2, Nomo1, Npc2, Nptn, Nptxr, Nudt3, Oas1k, Ogt, Or1e35b, Or7a38e, Orm1, Os9, Ostf1,
Pabir1, Papss1, Park7, Pcbp1, Pcolce, Pcyt1a, Pgam1, Pgap6, Pglyrp1, Pik3cd, Pitpna, Pkib, Pklr, Pld2, Pnrc1, Polr1h, Polr2g, Prdx2, Prex1, Prf1, Prg2, Prkd2, Prpf4, Prr13, Psmb4,
Psme2, Psme4, Ptpa, Ptpn6, Pts, Qki, Rab29, Rab8b, Rabepk, Ran, Rassf5, Rbbp7, Rbm18, Rbm3, Rbm39, Rfc1, Rgr, Rhoa, Rhog, Rnf130, Rnf26, Rnpc3, Rnpep, Rnps1, Rock2,
Rpl13a, Rpl29, Rpl32, Rpl35a, Rpl6, Rps11, Rps5, Rps6, Rps7-ps20, Rps8, Rpsa, Rrm1, Rsad2, Rsbn1, Rsrc2, RT1-Da, RT1-DMb, S100a9, Sart3, Sbk1, Scamp2, Scn4a, Sdcbp, Selenoh, Senp6,
Sgta, Sh3bgrl3, Shisa5, Sirt7, Skap2, Slc30a9, Slc35b4, Slc35e3, Slc4a1, Slc6a18, Slc7a7, Slc7a9, Smad5, Smap2, Smco4, Smpdl3a, Snrnp200, Snrpb, Snx5, Son, Sox4, Sparc, Spcs3, Sppl3, Srsf11,
Ssb, Stmn1, Stradb, Stx5, Sub1, Sumo3, Syvn1, Tacc3, Taldo1, Tarbp2, Tgoln2, Thada, Thap12, Tk1, Tlnrd1, Tm9sf1, Tm9sf2, Tmcc2, Tmem131l, Tmem183a, Tmem263, Tmem50a, Tmod1, Tollip, Tomm20,
Tomm22, Tpt1, Tram1, Trappc2, Tsc22d4, Tspan3, Txnip, Tyrobp, Uba3, Ube2b, Ube2r2, Ubl3, Ubxn6, Ucp2, Uhrf2, Unc93b1, Uqcrh, Urod, Use1, Usp3, Usp33, Usp5, Usp7, Vdac2, Vim,
Wdr1, Yars1, Ybx1, Ybx3, Ypel3, Zc3h15-ps3, Zfand6, Zfp330, Zfp36l1, Zfp469, Zfp638

Down-regulated or lower (214):
Ubqln1, Esd, Zfx, Hmgn1, Tmpo, Ctbp1, Pole4, Prdx1, Axin1, Npm1, Rack1, Tln1, Foxa3, Stk38, Anapc11, Slu7, Abtb1, Flna, Msrb1, Sike1, Cmpk1, Tmem14c, Lamp1, Taf4, Fbl,
Slc48a1, Gata1, Prc1, Eif5, Dhrs11, Tor1aip1, Ctsf, Cma1, Kel, Srgn, Psmb7, Eif3a, Rpl10a, Nup210, Psma2, Mcm4, Maf1, Exosc5, Puf60, Nedd4, RGD1561181, Cd63, Cycs, Msl1, Polr2c,
Ppa1, Mrps12, Exosc7, Ndufb11, Asic3, Atp6v1c1, Ctsh, Psma1, Nop53, Nedd4l, Oser1, Gusb, Prr14, Mpp1, Oxa1l, Pnrc2, Tfrc, Dctpp1, Tbpl1, Tacr1, Myh9, Lcp1, Ssna1, Gda, Rpl39,
Trim28, Fermt3, Pgk1, Nlgn2, Cpeb4, Etf1, Polr2i, Ipo7, Pitpnb, Trappc1, Tfg, Gadd45a, Hspe1, Hopx, Serbp1, Pnpla2, Sh2b1, Selenbp1, Mier1, Vps51, Rnaset2, Hipk1, Scoc, Fech, Nsmaf,
Coq3, Ints14, Rpp30, Ccdc47, Uso1, Mbd3, Ifrd2, Sf3b2, LOC682398, Mat2b, Dapk1, Rps15, Sms, Mrfap1, Kifc1, Phospho1, Pycard, Xpo7, Ints13, Snx3, Trir, Cse1l, Inhbe, Ddx6, Sars1,
Dennd5a, S100a4, Aurkb, Fbxw11, Abcf1, Dclre1a, Rmnd5a, Gars1, Pip4k2a, Prph, Gtf3c5, Ubr4, Top1, Eif3g, Pecr, Stmp1, Eif4e2, Rpl23, Larp4b, Ccna2, Arhgap11a, Ca2, Pex19, Mrpl17, Laptm4b,
Rps19, Cnot9, Lyar, Tagln2, Hdac1, Immt, RGD1563521, Rb1, Tubb5, Pcna, Lsm14a, Wbp2, Mavs, Anp32e, Tmem147, Psma6, Minpp1, Fbxo7, Plac8, Ddx1, Sec22b, Hemgn, Ppp1r9b, Ywhah, Cndp1,
Resf1, Micos10, Rps3a, Tbce, Prkar2a, Fn3k, Lcn2, Kntc1, Rpl12, Srsf5, Rexo2, Eif2s2, Rrp7a, Ndufb8, Fbxl5, Pnp, Ssr2, Furin, Atad2, Zfp36l2, Itpa, Stag1, Tubb4b, Nup153, Hspa8,
Inpp5f, RBMXRT, Bcas2, Alas2, Atp5mc3, Nxt1, Mrps23, Rfc3, Chd4, Rpl10, Eif2s1, Ubl4a, Coa5, Rnf10

Set: Acyclovir-330 mg/kg in Saline-Rat-Bone marrow-1d
